GSE154198 Passage58 Hs Chip Hepatocyte
Homo sapiens, Enrichr library Diabetes Perturbations GEO 2022

Study: GSE154198
Set type: genes differentially expressed in disease samples or models against controls
Resource: https://appyters.maayanlab.cloud/#/Gene_Expression_T2D_Signatures

Up-regulated or higher (205):
BEX4, UGT2B4, CPB2, TM4SF4, KRT7, SEBOX, TACSTD2, RGS5, SERPIND1, PDE10A, VSIG4, LIMCH1, AQP1, ATP1B1, RARRES1, CYP3A4, AADAC, MFAP5, ZBTB16, C1QA, IRAK3, SNX10, PDPN, TDO2, FLRT3,
PDLIM4, NAP1L3, ITM2A, KRT19, MT1M, GCH1, CD24, GPC3, CYTL1, CRYAB, PROM1, IL33R, ITGA1, HCLS1, DOK5, SERPING1, ID4, FGFR2, DIRAS2, ANGPTL4, FOXO1, TMEM176B, DSC3, FGA, INS-IGF2,
AHSG, ICAM1, SERPINA1, CP, APOA2, UGT1A3, GPX3, LBP, SLPI, GATM, DDX3Y, COX7A1, CFI, LAPTM5, FCER1G, PEG3, ENDOD1, TTR, ALOX5, HABP2, MARCO, ALB, SPINK1, SPP1, A2M,
ABLIM1, F13A1, ITGB2, C7, NDN, NRCAM, RPS4Y1, SAA2-SAA4, DAPK1, TPD52, SORBS1, CYP3A7-CYP3A51P, SULT1C2, ITIH2, FGL1, HOXC6, CD93, S100A8, LEPROT, CDH1, FBLN2, C3, HP, NEBL, F5,
GC, RCN3, ACKR3, QPCT, DKK2, S100A9, BACE2, CRISPLD2, CDH6, UBD, PON1, PKP2, SLIT3, APOB, HPD, ANKRD36B, GHR, CCL20, SULT1E1, FCGR3B, HPR, ZIC1, C1QB, ALPK3, AMBP,
CPM, TNFSF10, RBP4, ORM2, CALD1, MAOB, SFRP4, SERPINA3, GPC4, EIF1AY, SERPINA5, SORBS2, RNF128, TF, PDZK1, RBP1, C6, MYRF, APOH, HPX, NR1H4, NCF2, GCA, WT1, FGG,
MRC1, GPX2, VAMP8, NEFH, KDR, KRT8, TM4SF1, MAOA, CD163, IL18, CXADR, ALDH1A1, CYP3A5, GSTA1, GSPT2, CD53, ABAT, ANXA3, SAA2, IGFBP1, IL1R2, CHST15, ASGR2, CLIC3, MAFB,
S100A4, APOC1, NFIB, AGT, NPPB, HGD, SERPINA7, SCRG1, CD14, MAF, FABP1, MAB21L2, GPNMB, APOE, LYZ, SLC27A2, A1CF, ANKRD1, CXCL5, ZSCAN18, CD200, DCLK1, KDM5D, ANXA8L1, GPX7,
FGB, ORM1, COL11A1, MS4A4A, CHI3L1

Down-regulated or lower (184):
ADGRE1, ADGRL4, AK5, ANGPTL2, ARHGAP22, ARL4C, ASPH, AXL, BAALC, BDKRB1, BDKRB2, BTN3A2, BTN3A3, CACNA2D3, CADM1, CASP1, CCL11, CDCP1, CDH10, CDH18, CDH4, CDK17, CDKN2C, CH25H, CHN1,
CHRNA1, CLCA2, CNIH3, COL15A1, COL7A1, COLEC10, CPA3, CPED1, CPS1, CSGALNACT1, CTSK, DCHS1, DENND2A, DOCK10, DPF3, DPT, DRAM1, DUSP10, ECM1, EGR1, EGR2, EIF2S3, EML1, EPHB2, F2RL1,
FAIM2, FAP, FGF5, FHOD3, FMO3, FOXD1, FOXF1, FOXF2, FST, FUT8, FZD2, FZD7, GABBR2, GABRB1, GAL, GALNT6, GAP43, GDF5, GEM, GLT8D2, GPSM2, GREM1, GRK5, HGF, HMGA2,
HOXB2, HRH1, HS3ST3A1, HSPA12A, IFIT1, IGFBP5, IL11, IL27RA, KCNAB1, KCNK2, KCNMA1, KIF18A, KIT, LAMB3, LEFTY1, LRIG1, LRRC15, LRRC17, LSS, MAP2K6, MAP3K7CL, MCM9, MECOM, MEIS1, MFAP4,
MMP1, MMP2, MOXD1, MYBL1, NEK2, NET1, NMNAT2, NOX4, NR2F2, NREP, NRGN, NT5E, NTF3, OPN1SW, OSBPL3, PAMR1, PAPPA2, PCDHB11, PCDHB12, PCDHB3, PCDHB8, PDE5A, PDGFRL, PHTF2, PITX1,
PKIA, PKNOX2, PLAU, PRR16, PRSS12, PSG5, PSMB9, PTGS1, RAMP1, RGS10, RGS17, RGS2, RGS20, SACS, SCG2, SCN3A, SEMA3A, SEMA3C, SERPINB7, SFRP1, SGCD, SHOX2, SIGLEC15, SLC14A1, SLC6A15,
SLITRK5, SNCA, SOCS5, SPOCK1, SSPN, STEAP1B, STK17B, SVIL, SYNC, SYT1, TCF21, TENM4, TFAP2A, TIPARP, TLE4, TMEM156, TMEM158, TMEM35A, TNFAIP6, TNFAIP8, TNFRSF11B, TNFRSF25, TNFSF4, TNNT1, TPMT,
TRHDE, TRO, TTK, TUSC3, WNT5A, WNT5B, XYLT1, ZFP36L1, ZNF365
